Gene set: 6hr tamoxifen
Species: Rattus norvegicus
Database: Enrichr library TG GATES 2020
Set type: genes differentially expressed in rat or human cells and tissues after a compound
Resource: https://toxico.nibiohn.go.jp/english/

Genes (59):
- Orc2 (origin recognition complex, subunit 2)
- Insig1 (insulin induced gene 1)
- Slc43a1 (solute carrier family 43 member 1)
- Cog3 (component of oligomeric golgi complex 3)
- Tsc22d3 (TSC22 domain family, member 3)
- Pdk4 (pyruvate dehydrogenase kinase 4)
- Ctr9 (CTR9 component of Paf1/RNA polymerase II complex)
- Thoc2 (THO complex subunit 2)
- Clic2 (CLIC family member 2)
- Rb1cc1 (RB1-inducible coiled-coil 1)
- Hycc2 (hyccin PI4KA lipid kinase complex subunit 2)
- Fkbp4 (FKBP prolyl isomerase 4)
- Lgalsl (galectin-like)
- Enpp5 (ectonucleotide pyrophosphatase/phosphodiesterase family member 5)
- Ugt2b (UDP glycosyltransferase 2 family, polypeptide B)
- Jun (Jun proto-oncogene, AP-1 transcription factor subunit)
- Ermard (ER membrane-associated RNA degradation)
- RT1-CE16 (RT1 class I, locus CE16)
- Ceacam1 (CEA cell adhesion molecule 1)
- Slc19a2 (solute carrier family 19 member 2)
- Ubd (ubiquitin like modifier D)
- Fgf21 (fibroblast growth factor 21)
- Arrdc2 (arrestin domain containing 2)
- Pgpep1 (pyroglutamyl-peptidase I)
- Akap8l (A-kinase anchoring protein 8 like)
- Efna1 (ephrin A1)
- Elovl2 (ELOVL fatty acid elongase 2)
- Gdf15 (growth differentiation factor 15)
- Rgs6 (regulator of G-protein signaling 6)
- Andpro (androgen regulated protein)
- Jund (JunD proto-oncogene, AP-1 transcription factor subunit)
- Mpeg1 (macrophage expressed 1)
- Dmtf1 (cyclin D binding myb-like transcription factor 1)
- Caprin2 (caprin family member 2)
- Anks1a (ankyrin repeat and sterile alpha motif domain containing 1A)
- Nop58 (NOP58 ribonucleoprotein)
- Tpm2 (tropomyosin 2)
- Sypl2 (synaptophysin-like 2)
- Fpgs (folylpolyglutamate synthase)
- Zdhhc22 (zDHHC palmitoyltransferase 22)
- Cep44 (centrosomal protein 44)
- Cdkn2d (cyclin dependent kinase inhibitor 2D)
- Ifi44l (interferon-induced protein 44-like)
- Atg12 (autophagy related 12)
- Rab30 (RAB30, member RAS oncogene family)
- C3h11orf91 (similar to human chromosome 11 open reading frame 91)
- Card10 (caspase recruitment domain family, member 10)
- Exph5 (exophilin 5)
- Mknk2 (MAPK interacting serine/threonine kinase 2)
- Dcn (decorin)
- Nfil3 (nuclear factor, interleukin 3 regulated)
- Col5a2 (collagen type V alpha 2 chain)
- Rarb (retinoic acid receptor, beta)
- Zfp704 (zinc finger protein 704)
- Sowahc (sosondowah ankyrin repeat domain family member C)
- Fosb (FosB proto-oncogene, AP-1 transcription factor subunit)
- Nup98 (nucleoporin 98 and 96 precursor)
- Mdh1 (malate dehydrogenase 1)
- Zfp483 (zinc finger protein 483)
